LJP007 HT29 24H-dinaciclib-10
Homo sapiens, Enrichr library LINCS L1000 Chem Pert

Set type: genes differentially expressed after treatment with a drug or compound
Resource: https://clue.io/

Up-regulated or higher (142):
FOS, ERLIN2, HCAR3, EFHD1, STC1, PSPH, SLC11A2, IFI6, WSB1, PERP, SMYD3, ANKRD36B, IER3, GUCY1B1, ZNF331, ZDHHC11, RBP1, TTC3, LDOC1, LRRC17, RGS1, ADARB1, COL5A2, HLA-DQA1, FOSB,
OBSL1, LOX, ASAH1, PPT1, WFDC2, SDC2, H4C11, CITED2, IGFBP5, TM7SF2, UQCR11, MMP9, LYN, NDUFA1, TRA2A, NDUFB2, NR4A2, KCNS3, PDLIM3, GLUL, ECM1, BACE2, MFAP3L, SULF1, COXFA4,
ALDH5A1, ITPR1, G0S2, CLDN10, CCN1, DUSP1, NGRN, RGS16, MXRA7, TMEM14B, JUN, CD3D, GNS, TMOD1, NTS, IDS, IL1RN, HLA-DQB1, GADD45B, SLC2A3, ATXN1, METRN, FRY, ACKR3, AQP9,
NQO2, CCND2, LTBP1, IFITM1, SH3BGR, ASPN, ISG15, OLR1, NR3C1, GOLGA8A, HGF, CKB, CHI3L1, POSTN, SF1, GNG10, SAT1, TYROBP, RPS5, NIBAN1, IGFBP2, SERPINA1, NR4A1, CILP, COL2A1,
ZSCAN18, HP, CCN2, SNHG32, INHBA, EGR1, TSPAN7, FOLR1, IRX5, CTSV, CHAC1, ID2, KCNJ16, TUBA1A, VWA5A, CETN2, STK38L, TENT5A, ATP6V0E1, RASGRP1, ATF3, GATAD1, STC2, TMSB15A, ADD3,
MAP4K4, THBS4, SOCS3, STAT1, APOA2, NREP, CRTAP, TNFAIP3, CSTA, MAPKAPK3, HACD1, PIK3IP1, TREM1, CLEC2B, MSX1, EGFL6, RETREG1

Down-regulated or lower (112):
FERMT1, TOX3, DPYD, HLA-DRA, PEG10, SLC25A32, S100A7, HPGD, ALDH1A1, HOXB7, KRT14, CSNK1D, TBL1XR1, BLCAP, CCT5, DCK, VPS28, HOXA10, HMGCS1, FABP5, RNPS1, CRK, IGF2BP3, DDX10, HMGB2,
KRT7, ARFIP2, CDC20, CA1, TM9SF3, RARRES1, IGFBP4, NOP56, TPBG, TXLNA, JCHAIN, MARCKS, KCTD12, DKK1, LDLR, TIMM9, CEACAM7, CDK1, IGHM, S100A2, PCNA, CCNA2, POU2AF1, NUP62, MKI67,
SH3TC1, PLEC, ABCF3, ERBB2, CCNB2, SERPINB5, TGFBR2, CD24, KLK6, LTF, TLE1, INPP1, SLC12A2, CLTC, SUV39H1, HMGCS2, FBL, CDC42EP3, XBP1, UBE2C, ZFP36L1, ACACA, SRSF1, RNMT, KLK5,
CEACAM1, XPO7, IGF1, CAST, NEFH, CXCL12, MALL, S100A9, RSL1D1, HSPA8, DIPK1A, LASP1, ATP1B1, SAR1A, ADGRG2, AATF, NOC3L, AKR1B10, KPNA2, KRT81, PUF60, KLF5, SFN, PDS5B, RAE1,
HLA-DPA1, AKAP1, ATMIN, RASSF2, PPP3CA, PIP4K2B, STAP1, OPN3, MELK, USP22, SLC1A1, KRT23
